Organism: Homo sapiens
Source: Harmonizome dataset LINCS L1000 CMAP CRISPR Knockout Consensus Signatures
Set type: gene perturbation
Association: gene-gene associations by differential expression of gene A following perturbation of gene B
Measurement: gene expression by L1000 assay

Increased expression (250):
COG7, MAL, TGFBR2, S100A7, CASP10, SPRR3, FABP5, KRT13, SORBS1, PI3, ITM2A, SPARC, FAR2, ABCG2, MGP, RRS1, GPM6B, CEACAM5, CSTA, SRPX, CARHSP1, FABP7, PLN, RARRES1, AKR1B10,
CAMK2N1, AQP3, FGFBP1, NRN1, SVIL, PLP1, RNF125, DHRS2, FCGBP, FHL1, TSPAN7, JPT1, DAZAP2, BRCA1, LCN2, S100B, EGR2, S100P, RMND1, TMEM100, CXCL12, ITM2C, TMEM47, LY6D, SPRR1B,
BHLHE41, KYNU, CD93, ASH2L, NELL2, ATP1A2, GASK1B, NTRK2, ARHGAP15, C1QBP, SPARCL1, ASCL1, LPAR6, ALDH3A1, IL2RG, GUSBP3, LRP4, CTSS, RNF144A, PADI2, TRIM16, NR2F1, TSPAN8, SAMHD1, SPRR2B,
PDE4B, SLC27A2, SORL1, MAP2K6, TSPAN31, DCHS1, ERAP2, FXYD5, PLLP, FN1, UQCRC2, C7, PELI2, DES, PTHLH, MYBPC1, PIGP, FTO, SNCA, GPX2, SLPI, PMP2, NLRP2, PBX1, CAVIN2,
SPRR1A, SET, ACTA2, AKR1C2, ZNF652, DLK1, TRMT2B, HSPD1, PCTP, CEACAM6, SRPX2, COG5, ACTG2, ALDH5A1, SPOCK2, IL6ST, TADA2A, IKBKE, NDN, SMAGP, KRT6A, CD99, LGALS3BP, TNNC1, WFDC1,
CHRDL1, TRAM1, CHEK2, SCNN1A, FEZ1, TTN, SH3BGR, ATP5PD, XPO7, FERMT1, GNA13, ARID4A, PLPBP, GYPC, DNMT3A, PRKCH, PDLIM3, RBBP4, NDUFAB1, NPIPB3, MFAP4, PIP5K1B, SIRT3, ERLIN2, RPP40,
ALDH1A3, ATP2A2, ACTN2, TMEM135, COMMD10, SELE, ARHGEF6, TRH, TMPRSS4, TPM4, NDFIP1, METRN, ANOS1, FXYD1, GRK5, SPON1, CES1, NMRK1, TMOD1, SERPINB6, ME2, NRCAM, RNF167, RHOT1, DUSP22,
CHEK1, AP1S1, PSMD10, TAF9B, CFDP1, RNASET2, LDB3, TMEM230, IFT52, SLC35A5, TLR4, SERINC3, TDP1, DMD, SYNGR3, APOLD1, NAAA, CCL14, ALDH9A1, ATP10B, PLCB1, STOM, IVL, GTF2H2B, SYT1,
FXYD3, LDB2, F2RL1, PLA2G2A, DHRS9, STEAP1, GPA33, IL1RAP, ATP5F1C, ARPC5, HBB, MALL, ELL2, GNAQ, PTBP3, FLI1, IFITM1, ADI1, EAPP, HSBP1, CASP1, TM6SF1, ACTA1, CDH3, DKK3,
ADH5, OTULINL, MAGEH1, SLA, A2M, NEDD9, PRIM1, GIMAP4, SERINC5, RGS10, SMC1A, SKIC8, RAD51, ATRAID, LXN, AP1S2, SCAMP1, H1-10, TMOD3, CETN2, NDRG3, AGT, ETHE1, IL10RB, ARHGDIB

Decreased expression (249):
CHI3L1, SLC38A1, TIMM22, SCGB1D2, NFATC3, ACSL1, FTH1, CYP1B1, VTCN1, TXLNA, DSP, CD40, SCGB2A2, DDAH1, STK26, PLAAT3, RND3, DNAJA3, ARNT2, POU2AF1, SCGB2A1, NEAT1, HMOX1, SULT1C2, GADD45A,
PLK2, GNA11, PAX5, CA12, BLNK, EXPH5, ALDH7A1, MYO6, NAV2, PEG10, KRT7, AMIGO2, PDPK1, BRD4, CHST2, CTSA, CXCL9, MAN2A1, UCP2, PDLIM4, PLXNA1, MMP9, SMURF2, SGK1, CDC42EP3,
EFNB2, PLIN2, SKIC2, ZBTB18, HP, ZNF281, ENAH, ZNF395, NAXD, TM9SF3, CCL19, FARP1, EML3, TRIM8, ZNF586, JCHAIN, SMAD7, QPCT, REXO2, THAP12, AZGP1, CBX6, ZNF91, APMAP, IDO1,
COMP, PILRB, PHACTR2, RRAGC, TUFT1, SH3BGRL, PLXND1, GARS1, SDC4, PLOD2, LOXL1, LRPAP1, KCTD14, ANPEP, CKAP4, PLA1A, LMNA, ELF5, IGFBP1, PCK1, VPREB3, MAEA, DEGS1, CTBP2, LDOC1,
PGRMC2, SPON2, SLC35D1, TES, EMP3, NT5E, ALDH8A1, NOTCH2NLA, RAPSN, MS4A1, PLPP3, CCNL2, SLC7A8, HAUS3, CCDC92, RANGAP1, NUMA1, CA2, TXNRD1, STK25, TBC1D9, CYP27B1, KRAS, BRD2, DNMT1,
DRAM1, NAA15, PRAME, ABCC5, TUBA4A, TSPAN5, TMEM158, SLC7A1, DSE, PAWR, DYNLL1, OXTR, NUPR1, ZNF12, ORC1, GPNMB, TENT4A, TNFRSF10B, OSBPL10, STAG3, RGS4, PPP1R14B, LRFN4, GOLGA8A, CLGN,
TSC22D2, MED13, ACADVL, CELF1, ZSWIM8, AGAP1, NINJ2, NNMT, PLA2G7, MLPH, TNPO3, NPC1, MET, PPFIA1, TMEM176B, ATP6V0A1, MIR22HG, EXT1, KRT23, GBA1LP, DOCK9, INPPL1, MTCL1, DUSP5, KPNA6,
NSUN5P1, MGLL, GREM1, ATP6V1D, EIF3B, CXCL14, PITX3, GSE1, FAM53B, PFKM, PUM3, TWF1, EHHADH, KLF13, EHD1, PIK3CA, EZR, UXT, NOTCH2, PLXNB2, PRKCSH, TSPAN4, G0S2, PXDC1, BTG1,
FNDC3B, SSBP2, OTUD3, ADAM9, AMOTL2, ESR1, GAREM1, PODXL, ATP2B1, DLX5, TGFB1, USP25, LSS, PUM1, C3orf52, ATG2A, CPM, MYC, DVL1, CLCN7, SWAP70, CD22, BHMT2, CNOT7, ANKRD11,
GABRP, PID1, HPN, ITIH1, TRPS1, UBE2S, MARK2, NADK, GPAA1, ATG4B, DNAJB2, HES1, HSPA2, LYN, WDR13, LOXL2, PTK2B, ELAPOR1, FADS3, PENK, REPIN1, NDUFV1, PLEK, PERP

Set: LRRC25
leucine rich repeat containing 25.  (NCBI Entrez Gene Database, 126364)
Link: https://ncbi.nlm.nih.gov/gene/126364
